# CPC006 CORL23 6H-bi 2536-10.0

Organism: Homo sapiens
Source: Enrichr library LINCS L1000 Chem Pert
Set type: genes differentially expressed after treatment with a drug or compound
Resource: https://clue.io/

Up-regulated or higher (133):
AASS ACAT2 ALDH9A1 ALDOA ALMS1 ANKRA2 ANKRD36BP2 APMAP APOE APPBP2 ARHGAP11A ARHGAP28 ARHGAP33 ARHGAP35 ARID1A ASGR2 ATAD2 ATP2B2 ATP5MJ ATP6V0A2 ATXN2L BAP1 BBIP1 BCL7C BCLAF1
BLTP1 BRAP BTF3P11 BTN2A2 C11orf71 CA12 CA4 CACNA1B CACNA1I CACNB2 CALD1 CALU CAPG CAPN9 CASQ2 CCDC59 CCKBR CCND2 CD2BP2 CD4 CDS2 CEP104 CHMP4A CLEC1B CNTNAP1
COL18A1 COX7C CPA2 CXCR3 DCLK1 DERA DICER1 DNAJC1 EI24 EIF2D ELK1 ELP4 EN1 ENDOU FOXJ2 FRS2 FXYD5 GHR GOLGB1 GRM8 GTF3C5 HADHA HCG4B HDAC6 HDLBP
HEMK1 HERC6 HLTF HSPH1 HUNK HUS1 IGFBP2 IGHM INKA2 ITGA8 JMJD7 KCNJ12 KEAP1 KRT6B L1CAM LHCGR MELK MTF2 NABP1 NAXD NEU2 NOTCH1 NOX4 NQO1 NR0B1
NR0B2 NRF1 ODR4 OSGIN1 OXSR1 P4HA2 P4HTM PAFAH1B3 PAGR1 PDIA6 PLPBP PNP PRCP PRKCQ PSMG1 PTMA RASGRP2 RPAIN SHTN1 SKP1 TAF1A TCP11L1 TEDC2 TGFB2 TMEM230
TMEM97 UBE2C WASHC3 ZNF586 ZNF862 ZNF91 ZSCAN18 ZSCAN2

Down-regulated or lower (87):
SSTR3, BCR, MTCL1, AMIGO2, BAIAP3, CTNS, CEP57, CDK10, PAX8, GRIN1, CLN3, FGA, DRAM1, EIF4A1, HBB, CD7, CENPM, ADCY2, ATXN1, L1CAM, CUL5, DDIT4, MTHFD2, CROCC, PRR15L,
ELF5, GDNF, COQ8A, PHKG2, CHD3, BTBD7, ZMIZ1, KIF5C, MST1R, CIAO1, ASPN, ATP6V0C, HESX1, BAHCC1, LPGAT1, CASKIN2, ASF1A, JADE2, ATP6V1D, PLXNA1, CWC25, ACSF2, AKR1A1, CFAP410, GATA3,
CD207, L1TD1, ANXA11, EIF5A, DDX19A, EIF3M, GNPDA1, GPR137, CCNF, ACHE, ANKHD1, HHLA1, ECEL1, DHX29, SLC3A2, FAM162A, CDKN1C, CNDP2, TMCO1, PCM1, CTTN, ARIH2, CAPNS1, ECD, DYRK1B,
JMJD6, FTSJ1, USP14, DEFB1, TSR3, CDK5RAP3, TIMM9, EPB41L1, ARHGAP33, AJAP1, RC3H2, DMAC2L
